Organism: Homo sapiens
Source: Harmonizome dataset Carcinogenome Chemical Perturbation Carcinogenicity Signatures
Set type: small molecule perturbation
Association: gene-small molecule perturbation associations by differential expression of gene following small molecule perturbation
Measurement: gene expression by L1000 assay

Increased expression (26):
PLS1 MAP7 LCN2 PPARG CHN1 MAPKAPK5 EPHB2 NFATC4 CEMIP2 MELK IKBKE DIPK1A TIAM1 DYRK3 HLA-DRA NSDHL GUCY2C CYCS NEO1 NUDT9 EPN2 TIMM17B RRAGA CDX1 PPP2R5E
UBP1

Decreased expression (28):
ARID5B IARS2 GNAS ZDHHC6 ST6GALNAC2 TLR4 RNF167 TM9SF3 ADI1 VDAC1 HMG20B RAI14 MFF CCNB2 ZNF274 EGF SLC35F2 WASHC4 NPIPB5 GTF2E2 DENND2D DDIT4 EMSY ITM2B ZNF586
TEX10 COG7 MAP4K4

Gene set: CRCGN014_HEPG2_24H:P14
(e)-3h-indol-3-ylidenemethanol 21.2 um perturbation at 24 h in HEPG2 (Carcinogenome)
